Organism: Homo sapiens
Source: Harmonizome dataset CM4AI KOLF21J CRISPRi Gene Perturbation Atlas
Set type: gene perturbation
Association: gene-gene perturbation associations by differential expression of gene A following perturbation of gene B
Measurement: gene expression by RNA-seq

Increased expression (218):
SLFN14, RXFP2, OR52A5, TNFRSF6B, OSGIN1, MYBPC3, ADTRP, LMO1, HBA1, FOXR1, SIGLECL1, CD5, SIX2, ACOT1, OR2A1, PRKAG2, FPR2, FAM3D, PRLHR, NTRK1, PIGZ, SLCO1B3, AIFM3, SYCP3, OLIG1,
BSX, C2orf80, RGPD3, OCSTAMP, HBZ, PARD6B, MMP20, AIRE, NCR2, SFTPD, ENTHD1, SLC5A10, ASB17, OPRL1, TNFSF18, DIRAS2, ADAD2, HCRTR2, TRIM74, SLC9C2, UNC45B, HES2, SPATA31H1, GPR33, TRPC7,
PDS5B, RD3, OTOR, STX11, C9orf43, SMPX, KIF5C, ROPN1L, MCHR1, ALDOB, EPCIP, H3C13, SERTM2, H3C3, MUCL3, MAJIN, CFAP157, IRAG2, SEPTIN14, WDR64, GC, DOK7, C10orf67, AXDND1, MAL,
ESM1, LOC124906892, CLDN2, TUBA3D, ZFP28, IFIT2, TMEM235, RNF40, CCDC92, SDR16C5, ZBTB22, CCDC42, LGSN, SASH3, PGLYRP4, MYOC, GZMM, GDF10, NKX2-6, TMEM132E, SPATA4, SLC6A13, CDH19, CBX8, MAB21L3,
MAB21L2, FAM209A, DRD2, PCDHGA4, FOXE3, WFDC8, PRM1, RSAD2, MR1, TCEA3, RGS11, C18orf63, EXTL1, CERKL, GRK5, SPATA31E1, BPI, HCK, OR52K1, VWA3B, C8orf33, SLC25A37, ROS1, SERPINB3, KCNA7,
DDI1, TTC29, SLC17A3, FCER1G, RIIAD1, CFAP126, TMPPE, CATIP, TTC16, CD200R1, RBM24, AGAP2, PLA2G12B, PRPH2, VAV3, VAV1, PRSS38, ITGAM, PNLDC1, MSANTD1, PRAP1, CYP4Z1, POTEF, MSTN, ANKRD33,
TBC1D26, PRSS54, TEX35, IFITM10, EPHB3, PODN, DUS1L, CHTF8, CLEC2B, NKPD1, GPRC5D, ANGPTL3, ANKRD62, CMTM5, PCDHGA12, RPA4, GBA3, NPPA, PLA2G4D, ESAM, APH1B, HMGN1, CCDC159, SCRG1, SLC15A5,
HTR6, TMEM14C, BIK, TNFSF13, PPM1A, ALKAL2, OR2H2, NXPE3, CALCA, ANK2, ARL17B, GPATCH1, OPRK1, SMN1, TTC9, HSPA1A, C16orf96, NDUFA8, C12orf57, LRPAP1, USP16, MYOCD, CRTAP, PROCA1, SCAF11,
XPR1, CPQ, GTPBP8, FUNDC1, NCKAP1, NCEH1, OTOG, SLCO5A1, MBNL2, RHOXF1, POGLUT2, NPY, C2CD4C, ZNF395, TNFSF13B, ALDH5A1, PNCK, USP47

Decreased expression (131):
- HSF1 (heat shock transcription factor 1)
- C9orf153 (chromosome 9 open reading frame 153)
- TMCC2 (transmembrane and coiled-coil domain family 2)
- S100A10 (S100 calcium binding protein A10)
- DRICH1 (aspartate rich 1)
- CALB2 (calbindin 2)
- CDH7 (cadherin 7)
- ZNF526 (zinc finger protein 526)
- SEMA4F (ssemaphorin 4F)
- MRPL36 (mitochondrial ribosomal protein L36)
- TFF3 (trefoil factor 3)
- TBL1X (transducin beta like 1 X-linked)
- APOBEC3B (apolipoprotein B mRNA editing enzyme catalytic subunit 3B)
- BBS7 (Bardet-Biedl syndrome 7)
- RAB11B (RAB11B, member RAS oncogene family)
- CDC14A (cell division cycle 14A)
- NDC1 (NDC1 transmembrane nucleoporin)
- AKAP8L (A-kinase anchoring protein 8 like)
- CCDC152 (coiled-coil domain containing 152)
- TBC1D32 (TBC1 domain family member 32)
- AGER (advanced glycosylation end-product specific receptor)
- TOMM20 (translocase of outer mitochondrial membrane 20)
- FAM161B (FAM161 centrosomal protein B)
- HMGN2 (high mobility group nucleosomal binding domain 2)
- FASTKD1 (FASTK mitochondrial RNA regulator 1)
- PHYHIPL (phytanoyl-CoA 2-hydroxylase interacting protein like)
- SLC10A6 (solute carrier family 10 member 6)
- C8orf74 (chromosome 8 open reading frame 74)
- MRAP2 (melanocortin 2 receptor accessory protein 2)
- F5 (coagulation factor V)
- PTGS2 (prostaglandin-endoperoxide synthase 2)
- GNRHR (gonadotropin releasing hormone receptor)
- GLRA3 (glycine receptor alpha 3)
- SCN10A (sodium voltage-gated channel alpha subunit 10)
- CFAP45 (cilia and flagella associated protein 45)
- DSG1 (desmoglein 1)
- PCDHA5 (protocadherin alpha 5)
- TMEM229B (transmembrane protein 229B)
- DNAI2 (dynein axonemal intermediate chain 2)
- ERAS (ES cell expressed Ras)
- UPK3B (uroplakin 3B)
- FAM186A (family with sequence similarity 186 member A)
- WDR87 (WD repeat domain 87)
- NOXO1 (NADPH oxidase organizer 1)
- SLC16A6 (solute carrier family 16 member 6)
- C6orf118 (chromosome 6 open reading frame 118)
- GYPE (glycophorin E (MNS blood group))
- C19orf38 (chromosome 19 open reading frame 38)
- ASMT (acetylserotonin O-methyltransferase)
- TACR2 (tachykinin receptor 2)
- CATSPERD (catsper channel auxiliary subunit delta)
- SMTNL1 (smoothelin like 1)
- DDTL (D-dopachrome tautomerase like)
- TTBK1 (tau tubulin kinase 1)
- PCDHGB7 (protocadherin gamma subfamily B, 7)
- CFAP97D2 (CFAP97 domain containing 2)
- ATP5MC3 (ATP synthase membrane subunit c locus 3)
- MALT1 (MALT1 paracaspase)
- FLACC1 (flagellum associated containing coiled-coil domains 1)
- EXD1 (exonuclease 3'-5' domain containing 1)
- CATSPERT (catsper channel auxiliary subunit tau)
- ANKFN1 (ankyrin repeat and fibronectin type III domain containing 1)
- CRHR2 (corticotropin releasing hormone receptor 2)
- ERFE (erythroferrone)
- EPG5 (ectopic P-granules 5 autophagy tethering factor)
- PHB1 (prohibitin 1)
- SPMIP9 (sperm microtubule inner protein 9)
- RAB28 (RAB28, member RAS oncogene family)
- ZNF835 (zinc finger protein 835)
- DNAH8 (dynein axonemal heavy chain 8)
- ZMYND12 (zinc finger MYND-type containing 12)
- SLC24A4 (solute carrier family 24 member 4)
- ACSM1 (acyl-CoA synthetase medium chain family member 1)
- PRSS51 (serine protease 51)
- CTBP2 (C-terminal binding protein 2)
- PRKG2 (protein kinase cGMP-dependent 2)
- SLC12A6 (solute carrier family 12 member 6)
- SURF2 (surfeit 2)
- MINDY2 (MINDY lysine 48 deubiquitinase 2)
- TSPYL2 (TSPY like 2)
- DBP (D-box binding PAR bZIP transcription factor)
- RAB20 (RAB20, member RAS oncogene family)
- NIPAL2 (NIPA like domain containing 2)
- EFCAB11 (EF-hand calcium binding domain 11)
- DSG2 (desmoglein 2)
- BRMS1L (BRMS1 like transcriptional repressor)
- TLE4 (TLE family member 4, transcriptional corepressor)
- UBXN1 (UBX domain protein 1)
- SNAP47 (synaptosome associated protein 47)
- WIPI2 (WD repeat domain, phosphoinositide interacting 2)
- C6orf163 (chromosome 6 open reading frame 163)
- SIGLEC10 (sialic acid binding Ig like lectin 10)
- PCDHA4 (protocadherin alpha 4)
- CTSL (cathepsin L)
- SH3BGRL (SH3 domain binding glutamate rich protein like)
- TCEAL9 (transcription elongation factor A like 9)
- AMACR (alpha-methylacyl-CoA racemase)
- AHRR (aryl hydrocarbon receptor repressor)
- BCL2L11 (BCL2 like 11)
- CGRRF1 (cell growth regulator with ring finger domain 1)
- TNFRSF10A (TNF receptor superfamily member 10a)
- FAM162B (family with sequence similarity 162 member B)
- BCAN (brevican)
- INMT (indolethylamine N-methyltransferase)
- MYOZ1 (myozenin 1)
- FBXL3 (F-box and leucine rich repeat protein 3)
- RAB40B (RAB40B, member RAS oncogene family)
- PACSIN2 (protein kinase C and casein kinase substrate in neurons 2)
- MSANTD2 (Myb/SANT DNA binding domain containing 2)
- RBM4 (RNA binding motif protein 4)
- POLQ (DNA polymerase theta)
- MPST (mercaptopyruvate sulfurtransferase)
- BCKDHA (branched chain keto acid dehydrogenase E1 subunit alpha)
- FBXO25 (F-box protein 25)
- GGA2 (golgi associated, gamma adaptin ear containing, ARF binding protein 2)
- GRSF1 (G-rich RNA sequence binding factor 1)
- ZC3H3 (zinc finger CCCH-type containing 3)
- GRM1 (glutamate metabotropic receptor 1)
- BRIP1 (BRCA1 interacting DNA helicase 1)
- CD44 (CD44 molecule (IN blood group))
- MRPL13 (mitochondrial ribosomal protein L13)
- ATF6 (activating transcription factor 6)
- NUDT9 (nudix hydrolase 9)
- NUDT22 (nudix hydrolase 22)
- PSMD3 (proteasome 26S subunit, non-ATPase 3)
- TCEAL2 (transcription elongation factor A like 2)
- DHRS3 (dehydrogenase/reductase 3)
- CFLAR (CASP8 and FADD like apoptosis regulator)
- GM2A (ganglioside GM2 activator)
- PIP4P2 (phosphatidylinositol-4,5-bisphosphate 4-phosphatase 2)
- HMGA2 (high mobility group AT-hook 2)

Set: SCRT1
